Set: CPC006 SW948 6H-ag 9-10.0
Species: Homo sapiens
Database: Enrichr library LINCS L1000 Chem Pert
Set type: genes differentially expressed after treatment with a drug or compound
Resource: https://clue.io/

Up-regulated or higher (71):
- SHTN1 (shootin 1)
- AHCYL2 (adenosylhomocysteinase like 2)
- PATJ (PATJ crumbs cell polarity complex component)
- TCF20 (transcription factor 20)
- DLEC1 (DLEC1 cilia and flagella associated protein)
- USP7 (ubiquitin specific peptidase 7)
- SNX7 (sorting nexin 7)
- CDHR1 (cadherin related family member 1)
- TADA3 (transcriptional adaptor 3)
- ITCH (itchy E3 ubiquitin protein ligase)
- ITPK1 (inositol-tetrakisphosphate 1-kinase)
- CDC42 (cell division cycle 42)
- MIA2 (MIA SH3 domain ER export factor 2)
- OAT (ornithine aminotransferase)
- EHD2 (EH domain containing 2)
- PDE4DIP (phosphodiesterase 4D interacting protein)
- SYNRG (synergin gamma)
- COL4A3 (collagen type IV alpha 3 chain)
- ITGA2B (integrin subunit alpha 2b)
- IGHM (immunoglobulin heavy constant mu)
- TFB2M (transcription factor B2, mitochondrial)
- PRPF4 (pre-mRNA splicing tri-snRNP complex factor PRPF4)
- ENSA (endosulfine alpha)
- IL17RC (interleukin 17 receptor C)
- NRP1 (neuropilin 1)
- KRT31 (keratin 31)
- KDM4C (lysine demethylase 4C)
- POU3F2 (POU class 3 homeobox 2)
- KCNJ12 (potassium inwardly rectifying channel subfamily J member 12)
- IFT74 (intraflagellar transport 74)
- TAPBPL (TAP binding protein like)
- MVB12B (multivesicular body subunit 12B)
- ATOSB (atos homolog B)
- IFI44L (interferon induced protein 44 like)
- CEP68 (centrosomal protein 68)
- PRPF18 (pre-mRNA processing factor 18)
- PPFIBP2 (PPFIB scaffold protein 2)
- HUNK (hormonally up-regulated Neu-associated kinase)
- BAG3 (BAG cochaperone 3)
- ITSN1 (intersectin 1)
- DYNC1LI2 (dynein cytoplasmic 1 light intermediate chain 2)
- CD40 (CD40 molecule)
- KDM4A (lysine demethylase 4A)
- LHCGR (luteinizing hormone/choriogonadotropin receptor)
- RTN3 (reticulon 3)
- NR0B2 (nuclear receptor subfamily 0 group B member 2)
- CLU (clusterin)
- ZNF629 (zinc finger protein 629)
- ITGA1 (integrin subunit alpha 1)
- OTOF (otoferlin)
- ADA (adenosine deaminase)
- NEMP1 (nuclear envelope integral membrane protein 1)
- CLCNKB (chloride voltage-gated channel Kb)
- PRNP (prion protein (Kanno blood group))
- HUS1 (HUS1 checkpoint clamp component)
- KATNA1 (katanin catalytic subunit A1)
- JAK3 (Janus kinase 3)
- IL22RA1 (interleukin 22 receptor subunit alpha 1)
- PPIA (peptidylprolyl isomerase A)
- MACF1 (microtubule actin crosslinking factor 1)
- IFT81 (intraflagellar transport 81)
- EPS15 (epidermal growth factor receptor pathway substrate 15)
- INVS (inversin)
- HTR5A (5-hydroxytryptamine receptor 5A)
- RNF34 (ring finger protein 34)
- RBFOX1 (RNA binding fox-1 homolog 1)
- P2RY2 (purinergic receptor P2Y2)
- BNIP3 (BCL2 interacting protein 3)
- IL16 (interleukin 16)
- ADGRG1 (adhesion G protein-coupled receptor G1)
- ZNF473 (zinc finger protein 473)

Down-regulated or lower (29):
- ACO2 (aconitase 2)
- ACTC1 (actin alpha cardiac muscle 1)
- AKR1C1 (aldo-keto reductase family 1 member C1)
- ANXA11 (annexin A11)
- AP3S2 (adaptor related protein complex 3 subunit sigma 2)
- ARPP19 (cAMP regulated phosphoprotein 19)
- ASPH (aspartate beta-hydroxylase)
- BAD (BCL2 associated agonist of cell death)
- BAIAP3 (BAI1 associated protein 3)
- BTBD3 (BTB domain containing 3)
- C6orf62 (chromosome 6 open reading frame 62)
- CACNB1 (calcium voltage-gated channel auxiliary subunit beta 1)
- CCDC81 (coiled-coil domain containing 81)
- CCL5 (C-C motif chemokine ligand 5)
- CETN3 (centrin 3)
- CIB2 (calcium and integrin binding family member 2)
- CPNE6 (copine 6)
- CRB1 (crumbs cell polarity complex component 1)
- CRYZL1 (crystallin zeta like 1)
- DHDDS (dehydrodolichyl diphosphate synthase subunit)
- DOCK9 (dedicator of cytokinesis 9)
- EHMT1 (euchromatic histone lysine methyltransferase 1)
- EIF1AX (eukaryotic translation initiation factor 1A X-linked)
- ERBB2 (erb-b2 receptor tyrosine kinase 2)
- ERBB3 (erb-b2 receptor tyrosine kinase 3)
- ESRRA (estrogen related receptor alpha)
- GTSE1 (G2 and S-phase expressed 1)
- H2AC11 (H2A clustered histone 11)
- SBSPON (somatomedin B and thrombospondin type 1 domain containing)
